Col4a3 Kidney Knockout 9 weeks GSE62295
Mus musculus, Enrichr library RNA-Seq Disease Gene and Drug Signatures from GEO

Study: GSE62295
Set type: genes differentially expressed between conditions of a GEO RNA-seq study
Resource: http://www.ncbi.nlm.nih.gov/geo/

Up-regulated or higher (498):
Mvp, Rps20, Rplp1, mt-Nd6, H3f3b, Col1a2, Wwp1, Vmp1, Rps3a2, Cyp4b1, Il34, Ak2, C1qb, mt-Atp8, Rpl23, H2-Eb1, Pecr, Serpina10, Keg1, Inmt, Fth1, Mlxipl, Tpt1, Tmem176b, Rrbp1,
Plekho1, Tcirg1, Rps11, Anxa3, Gm12191, Rps19, Slc13a1, Slc39a1, Vcam1, Tuba1b, Pcolce, Hspa8, Spp1, Arpc1b, Rps3, Dpp7, Cstb, Rpl7a, Vat1, Rcan1, Ddx39b, Serpinh1, Rpl19, Lsp1, Rpl31,
Npm1, Bcam, Slc20a1, Rpl18a, Npc2, Wls, Tmigd1, Vim, Rpl41, Dynll1, mt-Nd5, Rps18, Rps23, Rps27, Rps17, Pdgfb, Tagln2, Rps27a, Ywhaz, Gnai2, Myl12b, Rpl35rt, Col18a1, Spint2, Nat8f1,
Fuca2, Cd47, Rps16, H6pd, Rpl37, Actn1, Nat8f2, Cyp2a4, Tpm1, Lamp2, Cst3, Rpl10, Fmnl1, Guca2b, Rpl28-ps1, St6galnac2, Dbi, Ivns1abp, Rpl3, Lap3, Ddx5, Mdk, H2-Q7, H2-DMa, Ap2m1,
Glyat, Agrn, Ldha, Actg1, Gpx3, Ptma, H2-DMb1, Rps9, Ccn2, Slc17a3, Tpm4, Rpl18, Nucleolin, Nes, Ctsb, Ptms, Ctsz, Aoc1, Ddr1, Krt7, Ifitm3, Lgals3, Tgfbi, Eif4a1, Eif1,
Slc22a12, Cxcl16, Ugt3a1, Chdh, Angptl4, Ifngr1, Klf6, Ywhae, Ctsd, Ubald2, Cdk4, Ppia, Lgals1, Ldhd, S100a10, Ccn1, Zbtb20, Neu1, Tax1bp3, Syngr2, Fkbp1a, Rps6-ps4, Tmem176a, Nherf1, Gabarap,
Gm15459, Tspan4, Rpsa, Selenop, Cdhr5, Rps29, Rps15a, Cpe, Rhoc, Coro1a, Cyb5r3, Tpt1-ps3, Mpeg1, Rps23-ps1, Cyp2e1, Eef1a1, Eif2s3y, Ccl2, Srsf11, Eef1b2, Acox3, Slc6a6, Col1a1, Cxcl10, Arl6ip1,
Nudt19, Gnb2, Lama5, mt-Nd3, Mt2, Rps28, Rpl21, Unc93b1, Slc6a8, Rps6, Sult1d1, Col3a1, Ucp2, Rps15, Plp2, Rnf181, Arpc2, Nat8f3, Anxa2, Flna, Ca3, Lrp1, Ftl1-ps1, C1qa, Laptm4a,
Ca15, Pdia3, Net1, Snrnp70, RP24-560O24, mt-Nd1, Zfp36l1, C2, Gm10275, Rpl14, Prdx1, Rpl39, Ctsl, Cdc42, Bspry, Cndp2, Ftl2-ps, mt-Nd4l, Pipox, mt-Cytb, Calr, B4galt1, Ifi27, Lmna, Gdi2,
Gss, Trim47, Pabpc1, Kif12, Rps2-ps10, Rsrp1, Ces1f, Gm12918, Rpl28, Ybx1, Apoe, Igfbp4, Ahnak, Gns, Nme2, Hsp90ab1, Acox1, Sars1, Aldoa, H2az1, Rpl17, Chd3, Fam120a, Xbp1, Marcks,
Hsp90b1, Rpl38, Cd2ap, Leng8, Cfd, Dpysl3, Acsm2, P4hb, Rpl27-ps3, Slc17a1, Cd14, Cyp2d9, Ubb, Cys1, Gm7536, Lamp1, Krt8, Cp, Rgl1, Plac8, Coro1b, Sec61a1, Psme2, H3f3a, Txnip,
Ywhab, Psca, Sqstm1, Slc22a6, Ugt2b37, Spint1, Capzb, Gapdh, Itgav, Tpi1, Rps14, Spns2, Trim7, Akr1c21, Rpl23a, Rps13-ps1, Mgp, Ptpn23, C130074G19Rik, Tnfrsf12a, Gpx1, Clic1, Adh1, Cd63, Slc7a13,
Rpl6, Surf4, Rps4x, Hbb-bs, Efhd2, Cd74, Uap1l1, Rpl35a, Sptlc2, Rps25, Rere, B2m, Plin2, Mcl1, Cyp2j13, Hmgb1, Rhob, C4b, Cyp2a5, Nat8, Ywhah, Dbp, Adamts1, Galns, Sema5a,
Rplp0, Arhgdia, Rpl10-ps3, Tapbp, Pea15a, S100a6, Rpl37a, Cd36, Rpl24, Csf1, mt-Nd2, Cib1, Pigr, Msn, Col4a1, Slc51a, Tpp1, Man2b1, Gm10288, Cyb5a, Cfh, Tgtp1, Tmsb10, C1s1, Ugt1a10,
Lyz2, Txn1, Capns1, Grina, Miga1, Picalm, Ctsa, Gas6, H2-Q6, Bgn, Cap1, Col15a1, Sparc, Plec, Hspa5, Cd44, Akr1a1, H2-Aa, Gm15500, Col4a2, Hnrnpab, Hdac7, Rack1, C3, Cd9,
Slc25a39, Crot, Gnb1, Card10, Elf3, Nupr1, Tsc22d1, Ddx17, Mprip, Serpinf2, Nr1h4, Igfbp7, Rps5, Tmsb4x, Eif5a, Ly6e, Atp11a, Serf2, Fabp4, Psme1, Rpl8, Phldb1, Cldn4, Hba-a2, Rpl7,
Pdk4, Rtn4, Glmp, Myh9, Fus, H2-Ab1, Rps24, Rpl26, H2-K1, Rps26, Fn1, Tnc, Rps8, Sbno2, Cygb, Gm8355, Rac1, Lgmn, Tmem150a, Lasp1, Itgb1, Coxfa4, Tgm2, Ephx2, Cenpb,
Rpl9, Cd24a, Gpx4, Psap, Cx3cl1, Lcn2, Agt, Stat3, Axl, Stmn1, Ccr2, Myl6, Rps7-ps3, Pank1, Grn, Clec2d, Arpc5, BC035947, Icam1, H2-D1, Actb, S100a11, Cfl1, Tmem252, Adgrg1,
Sdc4, Ctss, Bhlhe40, Calm1, Lgals3bp, Wfdc2, Rps12-ps3, Rpl10a, Rpl10a-ps1, Rps3a3, Slco3a1, Crip1, Krt18, Rps2-ps6, Rpl13a, Rpl32, Gm10182, mt-Atp6, Hpn, Cyba, Dab2, Rpl4, Rbm3, Map3k1, Ly6a, Umod,
Tubb5, H2-Q4, Clu, Tagln, Sat1, Litaf, Mki67, Pfn1, C1qc, Cfb, Spon1, mt-Nd4, Serping1, Gpi1, Laptm5, Ctdsp2, Timd2, Sirpa, Dtx3, Comt, Flot1, Havcr1

Down-regulated or lower (499):
Aldh1a3, Hibadh, Ppic, Ggt1, Rida, Cisd1, Pacsin2, Akr7a5, Bckdha, Atp6v1b1, Abhd14b, Pink1, Pah, Slc7a12, Rpl30-ps9, Igfbp5, Cgref1, Gcsh, Mpc1, Fzd4, Khk, Fbp1, Aadat, Hsph1, Wfdc15b,
Slc12a1, Dsp, Abcd3, Shmt1, Lrpap1, Clcnka, Dlst, Slc5a3, Kif1c, 9030619P08Rik, Kcnj1, Upb1, Cxcl12, Lypla1, Slc15a2, Bcat2, Adcy6, App, Cox6a1, Cyc1, Cyp2j11, Calb1, Ndufs1, Haao, Slc6a18,
Vegfa, Atp5mg, Acmsd, Ces1e, Aqp3, Timp3, Dhcr24, Idh2, Cldn10, Uqcrfs1, Aldh6a1, Aldh7a1, Ddah1, Gramd1b, Tle2, Thnsl2, Slc22a1, Phb1, Mgll, Dld, Prodh, Sptbn2, Entpd5, Kap, Tcn2,
Tmem72, Mfsd2a, Eif2s3x, Lpin2, Slco4a1, Ddc, Muc20, Slc22a23, Cobll1, Mlec, Sypl1, Snhg11, Hsd3b9, Dusp1, Smg7, Aco1, Atp5f1c, Aspdh, Coq9, Abcb1b, Mmut, Kcnj10, Dmgdh, Suclg1, Tns1,
Prlr, H1f0, Mccc2, Prdx5, Bcat1, Ces1d, Slc16a7, Aplp2, Plet1, Slc67a1, Atp2a2, Slc25a25, Eno1b, Ahcyl, Tanc1, Cox6c, Smim24, Slc6a19, Polr3e, Lrp2, Sod2, Nfe2l1, Ndufb8, Slc60a1, Slc38a6,
mt-Co1, Echs1, Fmo1, Cd34, BC089597, Lyplal1, Errfi1, Ndufa9, Apmap, Gpm6a, Hsd3b4, Uqcrc1, Dnase1, Sgk1, Gatd3a, Mccc1, Aqp4, S100g, Atp5po, Vdr, Acadsb, Cdh1, Glb1l2, Per1, Pvalb,
Cox8a, Cyfip2, Kidins220, Lzts3, Gm7336, Msra, Gstm2, Eno1, 4833439L19Rik, Nox4, Slc12a3, Acad11, Cdc42bpb, Gcdh, Cltrn, Pck1, Aqp1, Aldh8a1, Kcnk5, Slc27a2, Aif1l, Selenot, Hmgcr, Pdha1, Elovl2,
Gabarapl1, Acsl1, Rhcg, Galnt11, L2hgdh, Wnk1, Slc25a5, mt-Co3, Abca3, Pdk2, Ldc1, Mpc2, Abat, Abca2, Bsg, Tbc1d16, Mthfd1, Klk1, Glud1, Ndufs2, Dst, Cyp51, Slc22a13, Spp2, Herpud1,
Folr1, Dcaf11, Lmo7, Defb1, Ptpn14, Slc22a8, Afm, Ogdh, Arhgap24, Tmem174, Nceh1, Ptprf, Ddrgk1, Dnajc3, Alpl, Angptl7, Cyb5b, Trap1, Itpr2, Ndufb9, Ndst1, Slc9a8, Gstm1, Ca2, Amfr,
Mme, Kcnt1, Slc25a3, Slc5a12, BC026585, Etfa, Fah, Cat, Chchd2, Gstz1, Col4a3, Cox4i1, Kl, Epb41, Slc7a8, Hspa1b, Hpd, Dhrs3, Ttc36, Eci3, Plvap, Atp1b1, Efhd1, Tgoln1, Idh3b,
Egf, Napsa, Sod1, Pgk1, Cox7b, Afmid, Acsm1, Kcnj16, Myh10, Ndufb10, Slc22a29, Papss2, Aco2, Acaa1b, Ugt1a2, Cluh, Galm, L1cam, Sort1, Npnt, Bpnt1, Acadm, Adgrf5, Atp5me, Tmbim6,
Dio1, Nudt4, Tln2, Kng2, Acox2, Acaa2, Ace, Psmd3, Ppp1r1a, Tmem86a, Uqcrc2, Cdh16, Hsd3b8, Hnf4a, Sall1, Hacl1, Slc5a2, Hadha, Mep1a, Bkgd, Gcnt1, Slc39a8, Sfrp1, Slc38a2, Bphl,
Pim3, Oaz1, Tbc1d14, Cbr1, Ckb, Tmem64, Cubn, Pdzk1ip1, Hnrnpa2b1, Tyw3, Mrps6, Scp2, Slc3a1, Pccb, Gldc, Itm2b, Miox, Mep1b, Pcbd1, Ppp1r10, Cdc50b, Bhmt, Hspa1a, Bckdhb, Ahcyl2,
Noct, Tle5, Slco1a6, Slc13a2, Tmem52b, Slc4a4, Ca12, Ppargc1a, Gpd1, Gm29216, Etnk1, Cyp4a14, Cyp4a31, Sdha, Ghr, Chpt1, Slc13a3, Slc37a4, Ptger3, Slc16a4, Slc39a5, Zfp106, P3h2, Pkm, Atp5if1,
Gstk1, Hsd3b2, Mpv17l, Ddx3x, Aktip, Nnt, Plekha6, Rdh16, Acly, Ndufa13, Tmt1a2, Nabp1, Aldh4a1, Pou3f3, Cited2, Slc1a1, Atp6v0a4, Hao2, Atp5pd, Lrrk2, Slc22a7, Rap1gap, Ass1, Lars2, Odc1,
Cyp2d26, Tmt1a, Sdhb, Retsat, Ndufb11, Slc2a5, Tuba4a, Slc38a10, Abca13, Oat, Sema4g, Slc22a19, Cox5a, Slc4a1, Atp1a1, Atp5f1d, Cyp7b1, Fxyd2, Atp5f1b, Acsm3, Pde4dip, Agpat3, Wnk4, Cgnl1, Aqp2,
Abcc3, H1f2, Ipmk, Tkfc, Prodh2, Acy1, Oxct1, Ghitm, Aldh2, Pgrmc1, Elovl6, Slc23a1, Aff1, Dcxr, Ugt3a2, Mdh1, Pxmp2, Dynll2, Cox5b, Slc25a10, Tet2, Mpst, Atp6v1a, GM15662, mt-Co2,
Col4a4, Rpl14-ps1, Fam107a, Slc6a20b, Cth, Shank2, Gsta4, Pdzk1, Lpl, Por, Tns2, C8a, Osbpl8, Nr4a1, Atp5mc3, Eef2, Aldob, Kmo, Sardh, Pm20d1, Cyp4a10, Gk, Eps8l2, Cdkl1, Mat2a,
Pkp4, Ppp1r1b, Aldh1l1, Slc22a5, Hk1, Acot7, Amt, Cryab, Sod3, Igfbp3, Plat, Atp5f1a, Gsta2, Sorl1, Ehhadh, Kcnk1, Gatm, Polr2m, Slc14a2, Serpina1f, Paqr5, Mgam, Dpep1, Tnfaip8, Slc34a1,
Bdh1, Slc5a10, Tm9sf2, Pde4c, Cldn8, Lrba, Myo5a, Zfp503, Acss1, Hdc, Akr1b1, Kyat3, Hspa9, Sgk2, Isoc2a, Hspd1, Myo5b, Glul, Ren1, Hsd17b11, Ndufv1, Atp5pb, Hgd, Sdhd
